Set: CPC019 A549 24H-BRD-K08448573-10.0
Species: Homo sapiens
Database: Enrichr library LINCS L1000 Chem Pert
Set type: genes differentially expressed after treatment with a drug or compound
Resource: https://clue.io/

Up-regulated or higher (134):
ABCA4, ABCA5, ABCA6, ABR, ACTG1, ADAM28, ADCY2, ADH5, AGL, ALG12, ALMS1, ANK1, ANP32A, APEH, APOB, APOBR, ARHGAP19, ARHGAP22, ARHGAP25, ASB4, ASRGL1, ATP1A1, ATP2B1, ATP6V0A2, ATP6V0E1,
ATXN10, BAX, BCL6, BCR, BDH2, BTF3P11, C2CD5, C6orf47, CA4, CASP1, CBLL1, CCKAR, CCL25, CCR9, CDH3, CDHR1, CENPM, CEP76, CGGBP1, CGREF1, CH25H, CHCHD7, CHRNG, COL8A2, COLGALT2,
COPS8, CPA4, CPD, CRBN, CREB1, CREBL2, CTSS, CYP2E1, DBH, DCAF10, DDX31, DENR, DLEC1, DNAH9, DRD2, DSG1, DYNC2LI1, ELAVL1, EMC7, EPHA3, EPN2, EPOR, ERAP1, ERLIN1, ESYT1,
ETAA1, FAM13B, FAM149B1, FFAR2, FGA, FLNA, FOXRED2, GAL3ST1, GAR1, GPD2, GREM2, GRID2, GTF2H2B, GTSE1, GZMA, H2BC8, H4C1, HDAC6, HEBP1, HECW1, HEMK1, HLTF, HMOX1, HSD17B11, HUNK,
HUS1, IL27RA, INF2, ITGA4, ITGA8, JPT2, KIF5C, LMO4, LOC145678, MEST, MNAT1, NALF1, NPM1, NPY, NR2F6, NUBPL, PCDH7, PHKB, PID1, POLE2, PPFIBP1, PRKAG2, PSG1, PTMA, RBM15B,
RPA2, SH3BP5, SLC5A6, SNCA, TATDN2, TBC1D1, TRIM13, UBQLN2, XK

Down-regulated or lower (181):
ABCC1, ACSBG1, ACTA1, ACTB, ACTR5, ADAM3A, ADAM5, ADCK2, ADCY1, ADGRA2, ADGRE3, ADH5, AGGF1, AKT1, AKTIP, ALAD, ALOX12, ALOX12B, ALOX5, ALPL, AMD1, AMH, ANKHD1, ANKLE2, ANKRD36BP2,
ANO2, ANXA3, AP4S1, APAF1, APP, APPBP2, APRT, ARHGAP26, ARHGAP35, ARHGEF16, ARL1, ARL2, ARL6IP4, ARMC8, ARSB, ASB1, ASNS, ASTN1, ATF7IP, ATP5MG, ATP5MJ, ATP6V1D, ATP8B4, ATRX, ATXN7L1,
AURKA, AVEN, BABAM2, BACH1, BCL6, BTN3A1, C7, CACNA1I, CACNG1, CALU, CAMK2G, CASK, CCDC92, CCT8L2, CCZ1, CD320, CD47, CD84, CDC14B, CDC16, CDC42EP3, CDH18, CDK2, CDK5R1, CDKL5,
CENPA, CES3, CETP, CHI3L1, CHRNA4, CHST3, CLEC5A, CLTC, CNOT4, COL10A1, COL4A6, COL5A1, COX5B, COX6A1, CPNE6, CPOX, CRB1, CRK, CSGALNACT2, CYP1A1, CYP2C9, CYP2D6, DAXX, DBN1, DCAKD,
DEGS1, DNAJC9, DUSP3, DUSP7, DYNC1H1, EED, EGFR, EIF4G1, ELMO1, FCAR, FERMT2, FGF18, FLAD1, FLJ11292, FOLH1, FRAT1, FRAT2, FUBP1, FUT2, FXYD3, FYN, GABRG2, GADD45A, GAS7, GFI1B,
GGTLC2, GMIP, GNAS, GNB3, GPATCH3, GPR25, GPX7, GRK3, GRM1, GTF2A1, GTF2E2, GUCY1A2, H2AC6, H2AC8, HPCA, HROB, IKBKE, JMJD6, KIF14, KIFBP, LAGE3, LAMA3, LRRC41, LSR, MELK,
MYL9, NENF, NTRK2, NUDT21, OXCT1, PAFAH1B3, PNMT, POP4, PRKCD, PSME2, PTPRC, RAB31, RNMT, RPL39L, SACK1E, SHC1, SMYD3, SRC, STAMBP, STAT5B, TDRD3, TEDC2, TFDP1, TGFBR2, TIMM17B,
TMEM109, TOR1A, TP53BP1, TRAM2, XBP1, ZC2HC1C
